Lis1 Leads Fatty Predisposes GSE108096 1
Mus musculus, Enrichr library RNAseq Automatic GEO Signatures Mouse

Study: GSE108096
Set type: genes differentially expressed between conditions of a GEO RNA-seq study

Up-regulated or higher (250):
2010003K11Rik, Abca8b, Abcc12, Abcc5, Ablim1, Acot9, Adgrg2, AI413582, AI607873, Aida, Ankrd27, Anxa5, Apol9a, Apol9b, Appl2, Areg, Arhgdia, Arhgef2, Arl8a, Armcx3, Asah1, BC016579, Bcam, Bcl2a1a, Blnk,
Bst2, Btbd8, Btc, Capg, Capn2, Card11, Cbr3, Ccdc149, Ccdc181, Ccdc68, Ccr2, Cd180, Cd9, Cdc42, Cdkl2, Clec7a, Cln6, Cmpk2, Cpeb1, Cxadr, Cxcl10, Cxcl9, Cybb, Cystm1, Dab2ip,
Dbndd2, Degs2, Dglucy, Dhx58, Dkk3, Dpp7, Eda2r, Ehd4, Eif2ak2, Eif4e3, Ephx1, Eps8, Ermp1, Faap20, Fam131c, Fam241b, Fcgr1, Fchsd1, Fkbp1a, Fuca2, Fxyd5, Gas6, Gask1a, Gbp10, Gbp2,
Gbp3, Gbp6, Gimap3, Gldn, Glipr1, Gmcl1, Gnb1, Gpc1, Gpnmb, Gsta1, Gsta2, Gsta5, Gvin-ps4, Gvin2, H2-Q6, Hcar2, Herc6, Hexa, Hhipl2, Hs1bp3, Ifi204, Ifi208, Ifi211, Ifi27, Ifi27l2a,
Ifi27l2b, Ifi44, Ifih1, Ifit1, Ifit2, Ifit3, Ifit3b, Ifitm3, Ighm, Igtp, Inf2, Inpp5j, Insyn1, Irf7, Irf9, Itga11, Itpripl2, Krt8, Lgals1, Lgals3bp, Lmo2, Lrp11, Lsp1, Ly6a, Ly6e,
Ly86, Lynx1, Marveld2, Mfge8, Mgst3, Mkrn2os, Mlkl, Mmp15, Mpeg1, Mrgprb11-ps, Mrgpre, Ms4a6b, Mtmr11, Mx1, Mx2, Myh10, Myl12a, Myl12b, Myo7b, Myo9b, Nabp1, Napsa, Nedd9, Nfe2l2, Myc,
Npc2, Nrg1, Oas1a, Oas1c, Oas1g, Oas2, Oas3, Oasl1, Oasl2, Pacs2, Parp11, Parp14, Parp3, Pdgfa, Phf11b, Phf11d, Pitpnm1, Pak1, Plac8, Pld4, Plekha1, Plin3, Poglut3, Polr3gl, Pparg,
Ppm1h, Prkca, Prrg4, Psd4, Ralb, Rell1, Rhoc, Rhoq, Rigi, Rnase6, Rnf213, Rras, Rsad2, Rtp4, Sack1a, Samd4, Samd9l, Scamp5, Scn1b, Sdcbp2, Sdr39u1, Sectm1a, Sell, Selplg, Sema3b,
Serpinb6a, Sesn3, Shc2, Shisa5, Siae, Slc20a1, Slc35f2, Slc6a8, Slfn1, Slfn2, Smpd3, Sp100, Spats2l, Spire2, Spon2, Add1, Srxn1, Stk39, Syt12, Tagln2, Tbc1d10a, Tceal9, Tgm2, Tgtp1, Tgtp2,
Tinag, Tjp3, Tlcd5, Tlr3, Tmem176a, Tmem176b, Tmem43, Tmem71, Tnfrsf13b, Tnfsfm13, Tpm1, Treh, Trib3, Tubb2b, Uap1l1, Ubd, Ugdh, Usp18, Vxn, Wipf3, Xaf1, Ywhah, Zc3hav1, Zfp608, Zfp704

Down-regulated or lower (250):
Tfb2m, Gpat4, RP23-220F20.2, Ppp1r10, Pop5, E030037K01Rik, Slc60a2a, Lipc, Lman2, Mocs2, Serpina11, Tm2d3, Serpina3l-ps, Cyp2d40, Mtss1, BC025446, Hsd17b2, Itih4, Kin, Hal, Aspa, Vegfa, Scnn1a, Trmt10c, Acsm2,
Ldha, Serpina1d, Rpl7l1, Serpina4-ps1, Ndufb3, Homer2, 1700123O20Rik, Polrmt, Adpgk, Ppp1r3c, Igfals, Paqr9, BC024978, Ces2a, Polr1c, Mad1l1, Ptms, Ccdc47, Ccnd3, Limd1, Hacl1, Inhbc, Fnbp4, Spag4, Prdx6,
Cyc1, Ca1, Ddt, Aspdh, Qsox1, Cpn2, Elf5, Fastkd5, Lysmd1, C2cd2l, Lifr, Ganab, Syde2, Gm4952, Clptm1, Rprd1b, Aggf1, Mief1, Sdc4, Fgg, Apex2, Gm8941, Cyp2e1, Ndrg2, Cwc25,
Kyat1, Tm7sf2, Ppp4r3a, Rnf169, Cyp2j9, Usp36, Paxip1, Zfp771, Pdhx, Tesk2, Desi1, Tk1, Vtn, Tspan33, Tbrg4, Acsf2, U2af1, Serpina1a, Grhpr, Ddx27, Cep43, Eaf1, Slc27a5, Gsto1, Sel1l,
Gcdh, Zfp830, Slc13a2, Brpf1, Cyp2c23, Cth, B4galt1, Ubqln4, Otulin, Chchd7, Gcn1, Tsc22d3, Arih2, Bet1l, Tpcn1, Pdlim5, Ebp, Qpctl, Slc17a3, Gpd1, Serpina5, Nob1, Senp2, Tfr2, Sult2a8,
Zfp790, Slc46a1, Atg4d, Dhrs7l, Cbs, Slc17a2, Sdr9c7, Ier2, Larp1b, Ndufb7, Mmaa, Emc6, Sod2, Ces1e, Gm9022, Fn1, Igf1, Ndufb11, Chd4, Hsd11b1, Gchfr, Hexim1, Ddx19b, Ndufa12-ps, Etfb,
Etnppl, Ccr3, Serpina1e, Ndufv1, Serpina1b, C8g, Saa4, Aars1, Hspa5, Dbt, Kcnc3, Cyp2c54, F10, Ca14, Ndufs8, Arhgef37, Serpina3c, Slc6a13, Fem1a, Fgb, Slc38a2, Fgl1, Ccp110, Slc25a25, Cyp2d34,
Pptc7, Taf5l, Cyp4f14, Slc7a6os, Ceacam1, Lpin1, Naa60, Enpep, Hirip3, Epop, Fbp1, F7, Slc25a45, 4921524J17Rik, Rbpms2, Dct, G6pc1, Cables2, Tmx4, Serpina3m, Macrod1, Urah, Apon, Vps37b, Cyp4v3,
Pim3, Nmd3, Ttc7b, Vhl, Fga, Pecr, Rnf8, Slco2a1, Haao, Pdilt, Fam234a, Pip5k1a, Acaa2, Acadvl, Kmo, Cyp2c29, Nags, Cnmd, Mug7-ps, Glrx, Tsr1, Cyp2d41-ps, Gm37515, Endog, Slc39a14,
Grk1, Mcts2, Fabp1, Prodh2, Zfp707, Tmcc1, Lsg1, Foxa3, Mafb, Vsnl1, Jph1, Timm10, Cd1d1, Cat, Pomt2, Crybg3, Elovl2, Pigx, Tut1, Ces3b, Cela1, Mtfp1, Phlda1, Wdr74, Etv6
